CBX2 KO MOUSE GSE29485 CREEDSID GENE 381
Mus musculus, Enrichr library TF Perturbations Followed by Expression

Study: GSE29485
Set type: genes differentially expressed after knockdown, knockout, mutation or overexpression of the named gene
Resource: http://www.ncbi.nlm.nih.gov/geo/

Up-regulated or higher (195):
Ackr3, Actn3, Adamts20, Adamts6, Adamtsl4, Adcy2, Adcy6, Adgrb3, Alcam, Alx1, Ano1, Ano4, Aplp1, Arhgap20, Arhgap22, Asic1, Asic2, Bnc1, Astn1, Atp2b1, B3glct, B3gnt9, Bend4, Bicc1, Bmi1, Bmp4,
Bmp5, Bmper, C1qtnf12, C1qtnf3, Calml4, Ccn4, Cdh11, Cdh2, Celf4, Cfh, Chst11, Clmp, Clstn2, Col1a1, Col3a1, Col4a5, Col4a6, Col6a1, Col6a2, Col6a3, Col8a2, Cpz, Crct1, Crispld1, Crispld2,
Cyp7b1, Dach2, Dkk2, Dlk1, Dner, Ecm1, Efemp1, Efna3, Egflam, Enpep, Enpp4, Esco2, Fah, Fam171b, Fam43a, Flrt2, Flrt3, Fmod, Foxc1, Foxp1, Fras1, G6pc2, Gas1, Gata2, Gata5,
Gdf10, Gpr85, Grhl1, Gria4, Gucy1a1, Hey2, Hic1, Higd1c, Hoxa5, Hoxa9, Hoxc10, Hoxc4, Hoxc8, Hspa2, Ibsp, Id2, Id4, Il1rapl1, Il33, Islr, Itm2a, Kcnab1, Kcnj8, Kcnq5, Kcnt2,
Kif26b, Kifap3, Krt19, Ldb2, Ldlrad3, Lhfpl6, Lingo1, Lratd1, Lrrn4, Lrrtm4, Ltbp1, Lum, Mc2r, Meis2, Mex3b, Mex3d, Mfap4, Mgam, Mgp, Mmp2, Mn1, Myrf, Naalad2, Nbea, Nefl,
Nefm, Negr1, Nfib, Nr2f1, Nsg2, Pamr1, Parm1, Pbx3, Pcdh11x, Pcdh19, Pcdh8, Pcdhb3, Pdzrn4, Pgm5, Plod2, Plscr1, Postn, Ppargc1a, Ppp1r3b, Prnp, Procr, Prr5l, Pter, Ptger4, Ptgs1,
Ptn, Rab33a, Rai2, Rarb, Rbms3, Cck, Rnd3, Rnf112, Rnf150, S100a4, S100a6, S100a8, Sema3d, Sfrp1, Sfrp2, Shisa3, Slc22a3, Slit3, Smarca2, Snta1, Tafa2, Tagln, Tbx18, Tenm3, Tenm4,
Tgfb3, Tgm2, Tmcc3, Tmem119, Tmem178, Tmem45a, Tmigd1, Tmtc2, Trim9, Twist1, Twist2, Unc5c, Unc5d, Upk1b, Vldlr, Wsb1, Zbtb8a, Zcchc12, Zeb2

Down-regulated or lower (296):
Aard, Abhd3, Ablim3, Acaa2, Actr6, Ada, Adam8, Adamts16, Adgrg1, Adgrl4, Adm, Aff1, Agtr1a, Aldh1a1, Aldh1b1, Aldh3a2, Aldh3b1, Amhr2, Apold1, Aqp5, Arhgap26, Arhgdig, Asns, Atp10d, Bag3,
Bltp3b, Bmp2, Bst2, C1qtnf7, Calb1, Camsap3, Cbln1, Cbln4, Cbr3, Ccdc61, Ccnjl, Cd200, Cd2ap, Cd34, Cdc14b, Cdh9, Cela3b, Cga, Cgn, Chac2, Clec1b, Clu, Cmtm8, Cnga1, Cntn5,
Cpa1, Cpa2, Cpeb2, Cst8, Cst9, Ctrl, Ctxn3, Cxcr4, Cyp11a1, Cyp26b1, Dclk1, Dct, Ddit4l, Dmrt1, Dmrta1, Dnajc12, Doc2b, Dock4, Drp2, Dusp4, Egr1, Elfn1, Emcn, Eps8, Ereg,
Esm1, Etnk2, Etv2, Exph5, Fads6, Fdxr, Fkbp9, Fmnl2, Fndc5, Frmd6, Frmpd1, Fst, Gadd45g, Gamt, Gap43, Gas6, Gask1b, Gbp2, Gem, Gimap4, Gja4, Gk5, Gna14, Gpat3, Gpr37,
Greb1, Greb1l, Gsta2, Gstm1, Gstm2, Gxylt2, Has3, Hecw2, Hk1, Hmgcs2, Hpcal1, Hpgd, Hs6st1, Hsbp1l1, Htra1, Icam2, Idi1, Ifitm1, Ifnar1, Igfbp2, Il10rb, Il15, Inha, Inhbb, Insyn2b,
Itga6, Itgb5, Itpka, Jak1, Kank3, Kcne3, Kcnh1, Kcnt1, Kctd14, Kdf1, Klhl23, Klk1, Krt20, Krt8, Kyat3, Ldhb, Lgals7, Lgr5, Lhx9, Lmo2, Lrrc4, Lypd6, Mbnl3, Mboat2, Mcrip2,
Med14, Mettl24, Mex3c, Mfap3l, Mid1ip1, Mlxipl, Mmd2, Mmp15, Mpzl2, Msx1, Mtcl1, Myl1, Myl9, Myo1a, Myo5b, Myzap, Niban1, Nipal1, Nos3, Nppc, Nr0b1, Nr5a1, Nrn1, Nrtn, Nucb2,
Nudt19, Nxf3, Orc1, Pacsin2, Pank1, Pcsk6, Pf4, Pgbd5, Phlda1, Pik3r3, Pkig, Pkp2, Pla2g5, Plbd1, Pld1, Plekhb1, Plvap, Plxdc1, Plxnd1, Pnlip, Pnliprp1, Pnliprp2, Popdc3, Ppara, Ppbp,
Ppcs, Prr13, Psat1, Ptgr1, Ptpro, Ralgps2, Rasa3, Rasef, Rasgef1b, Rasgrp3, Rec8, Reep1, Rgcc, Rgn, Rgs11, Rgs18, Rgs2, Rimkla, Rmdn2, Rmst, Rnase1, Rnd2, Rnf128, Rnf19b, Rph3al,
Runx1, Sel1l3, Sema7a, Septin4, Serpini1, Sgk1, Spp1, Sh2d4a, Shisa2, Shisa6, SIGLEC5, Slc18a2, Slc1a6, Slc35d3, Slc35g1, Sat2, Slc41a2, Slc7a2, Slitrk1, Smcp, Smoc1, Smpdl3b, Smpx, Snca, Sox18,
Sox9, Sphkap, Spint2, Sprr2d, Spsb4, St3gal5, Stambpl1, Stc2, Stt3b, Svopl, Sybu, Taf7l, Tal1, Me1, Tdrp, Tex15, Tgm3, Thbd, Tie1, Timp1, Tkt, Tle5, Tle6, Tmem174, Tmem184a,
Tmem204, Tmem35a, Tmem50b, Tmprss13, Tnfrsf19, Tnfrsf21, Tph2, Trank1, Trhde, Ttc38, Ttc39a, Tubb1, Tulp2, Txndc2, Vav3, Vgll2, Vnn1, Vsig10, Vwce, Vwf, Wnt6
